Organism: Homo sapiens
Source: Harmonizome dataset LINCS L1000 CMAP CRISPR Knockout Consensus Signatures
Set type: gene perturbation
Association: gene-gene associations by differential expression of gene A following perturbation of gene B
Measurement: gene expression by L1000 assay

Increased expression (250):
GLOD4, S100A9, S100A8, APOD, MT1X, NFATC3, CXCL8, TCN1, AQP3, MX1, GAPDH, LCN2, LSM5, MT1H, S100A12, S100P, DNMT3A, MT1G, TSPYL5, CXCL5, ARID4A, MT1F, MT1E, PHLDA1, DES,
TYROBP, MT1HL1, ISG15, SRGN, ALOX5AP, COX7A1, SLC1A1, MT1M, PI3, SYNGR3, TGM2, MAFB, IFIT1, QPCT, MGP, RAMP1, CRYAB, MRPS16, SRPX, AKAP7, TNFSF13, CEACAM6, RARRES1, RPS4Y1, CHRDL1,
CXCL6, SLC22A3, MX2, CLEC11A, TNC, HSPA2, ECM1, MOXD1, MS4A6A, HOPX, TMEM45A, IFI27, SPOCK1, QDPR, BCL2A1, PLBD1, HERC6, MARCO, SPRR1B, TPD52L1, IFI44L, KDSR, SORBS3, PSMB8, SERPINB4,
OAS1, MMP3, STEAP1, AMACR, SOAT1, TFF1, CCL5, PYCARD, EDNRB, NME4, GOLT1B, EIF1AY, LTBP2, MCOLN1, HTATIP2, NPY, IL1RN, KRT7, LY6D, S100A11, ALDH1A2, SERPINF1, ITK, MYO1C, CYP1B1,
NT5E, OAS3, CDH2, CYP4B1, SVIL, KCTD12, LEF1, BIN1, BCL11B, BCHE, IRF7, CRK, CST3, CD163, S100A7, DUSP3, RAPSN, RPL36, SERPINB2, PERP, CTSG, HCLS1, TYRP1, CTSW, MZT2A,
TRIM29, RELN, FADS1, CD3D, HSPB7, RND3, TGFBR3, AIF1, MRM3, FGFR1, FCER1G, CST6, RAB38, STAB1, KRT15, FCGR3B, CCN2, FCGRT, ABCA3, KRT10, GSTA4, IFI6, LST1, XAF1, RHOB,
PKP1, LRP4, UGCG, LGALS1, AGTR1, MGLL, LBH, OSBPL8, HGD, MMP7, SORBS1, LTF, CCL21, PDLIM5, RORA, HIP1R, ICAM2, NXN, LAMC2, DSG1, BASP1, SERPINB3, PDLIM2, KLK6, KCND3,
PMP22, FPR1, PKIG, CTSH, EDF1, HSPB1, HOMER1, BBLN, CHFR, MS4A4A, NDUFS8, NKG7, PDLIM4, LORICRIN, TXNDC9, OAS2, MRPL23, RGN, SLC6A14, ABCB1, C1QB, KRT1, ACSL1, ETV5, SPON2,
NEFH, LACTB2, TNFAIP6, PLA2G4C, CD300A, IER3, CCN3, DEFA4, IFIH1, TNFAIP2, DUSP4, LYPD3, FCN1, F5, LYVE1, NSG1, MFSD1, HBB, ZBED1, NDRG4, SEC23B, SPOCK2, CSTA, PMEPA1, EMP3,
F2R, COBL, SPOP, IFI44, PRKCB, RFWD3, MMP1, MMP12, OGFRL1, DPYSL2, FKBP11, TSPAN13, PRG2, TMX4, ECHDC2, LY86, SOSTDC1, UQCRH, RNASE6, C1orf54, NRIP3, ITPR3, CCL13, PRKCQ, SLPI

Decreased expression (250):
PTK2 ID1 TM9SF3 CA2 ZDHHC6 GNAS MECOM CPE PEG10 RGS5 GSTM3 LRRC17 CASP2 EIF5A EIF2S3 DLK1 ID3 TFRC MYOF CADM1 ANO10 RHOBTB3 ACKR3 HILPDA FOLR1
BTBD3 ACTB RCN2 HNRNPL ASNS PLS3 CFH SIRT3 ADM AMIGO2 CHST2 COL4A6 MXI1 H1-2 CHAC1 RTN2 CP SGCE SLC26A3 HMGN3 OLFML2A KIF5C REEP1 GOLIM4 TENT4A
GPC3 TOX KLF9 PDGFD ENC1 UXT CXCL9 GRK5 GLT8D2 NID2 SEMA3C CNTNAP2 SERPINA1 JUNB CTNNB1 NDP HEY1 PFN2 HSPA8 GLO1 KPNA2 SCGB2A1 NEAT1 SLC27A6 ARFGEF1
IFNAR1 CHMP2B FAM234B HOXB6 FASN NID1 SNAI2 SLC2A1 OGT HOXD1 PLA2G4A SLC16A1 MET MDFIC IARS2 KRT18 IFRD2 GPR88 SULT1C2 ZNF652 ZNF395 GOLM1 TMEM259 H2AC6 ORC1
CLU FLT1 P3H2 CALR ODC1 ID4 NPR3 FOXF2 ASPH AUTS2 PLXNA2 COL1A2 KCNJ2 SH3BP4 TLN2 EMC2 GBP2 ZBED5 TPBG MARCHF6 STT3A ADD3 PEG3 CRLF1 AGAP1
ARNT2 PLXDC1 MYRF AKR1C3 FRY SUPV3L1 SPTSSA AP2B1 SLC35G2 ANGPTL2 DHX32 CDH11 INHBB SSR3 RABGAP1L TBC1D12 MN1 SORL1 COL5A2 HMGB2 HLTF MAGEA3 FOXF1 PDZD2 SUN1
RCAN2 VTCN1 NFKBIE EFR3A OGN MAN1A2 IRF1 HHEX PIGR NHERF1 DUSP11 TMEM165 HSP90AB1 PDIA3 TMPRSS4 SYNE3 RALB DEPP1 EGLN3 RTN1 VWA8 BTG3 TMSB15A HIC2 EDNRA
PTN NMU EPS8 TCEAL9 CBX1 KLHDC3 CDYL AP3S1 SST BSG EFHC1 ALDH18A1 ZMYM3 OMD SUSD4 TMT1A LOX MOAP1 L1CAM IFITM3 NR2F1 MTREX COL16A1 SFRP4 ZC2HC1A
STON1 TENM3 ATP7A CPSF1 CCDC47 ORM1 MEST TM2D3 FUT1 ATP6V1A CASK C21orf91 WARS1 TTC3 IARS1 DACT1 JCHAIN NONO ENPEP POLG2 PNOC PDE10A EGR2 HAPLN1 CBS
MOSPD1 CELSR1 FGF9 FAM3C DUSP2 FST LRBA SERTAD2 ANGPT2 PDP1 DHFR CYP2J2 PTGER4 CHKB ATAD2 COL2A1 ADAM28 TMEM176B SOX17 HOXB7 ECM2 SMARCB1 DPYSL3 CPM ASS1

Gene set: VSIG8
V-set and immunoglobulin domain containing 8.  (NCBI Entrez Gene Database, 391123)
Link: https://ncbi.nlm.nih.gov/gene/391123
